# E2 1 hr GSE22012 mcf7:497

Organism: Homo sapiens
Source: Enrichr library MCF7 Perturbations from GEO
Set type: genes differentially expressed in MCF7 cells after a perturbation
Resource: http://www.ncbi.nlm.nih.gov/geo/

Up-regulated or higher (352):
A2ML1, ACAN, ACKR2, ADAM32, ADAMTS15, ADRB1, AFDN-DT, AHSG, ALPK3, ALX1, ANKRD29, ANKRD45, APOC2, APOC4, AQP7, AQP7P1, AQP8, AQP9, ARK2C, ARMC3, ASB10, ASB2, ASGR2, ASIC2, ATP4A,
BDKRB1, BEST2, BMP6, BPIFB4, BRSK2, C11orf42, C17orf67, CACNA1S, CAPSL, CASP14, CASQ1, CCDC144BP, CCDC169, CCDC179, CCDC198, CCDC54, CCN6, CD5, CEP83-DT, CFAP300, CFAP53, CGB2, CHRM5, CHRNA6, CLCNKA,
CLDN19, CLEC10A, CLEC18B, CLPSL2, CNDP1, CNR1, COLCA1, CPNE5, CRIP3, CRYGA, CSN1S2AP, CT55, CTSG, CWH43, CYB5R2, CYP3A7, DCX, DEFB1, DGKI, DIO3OS, DMRT2, DPPA5, EGFR-AS1, EGR3, EMILIN2,
ERAS, ERC2-IT1, ESPNL, EXOC6B, FAM181A, FAM182A, FAM215A, FAM9B, FBLN2, FGF4, FGFBP2, FLJ11710, FLJ12825, FOS, FOSB, FOXC1, FOXI1, FRMD1, FRMD8P1, FSD1L, FXYD7, FZD7, GABRA3, GABRB2, GABRP,
GADD45B, GADD45G, GARIN4, GBP5, GDF2, GLB1L3, GP2, GPR142, GPR45, GPR50, GPR52, GPR6, GPR63, GPR75, GPR84, GSDMC, GSX2, GTF2H2B, GUSBP5, HAND1, HBM, HCLS1, HCRTR1, HERC2P7, HMGB4,
HOXB1, HOXC12, HOXD13, HOXD9, HPD, HSP90AB6P, IBSP, IFI44L, IFNA4, IFNL1, IGHV3-30, IGLV@, IL12A, IL13, IL36B, IL36R, INHBE, IQCF4P, IRF4, ISLR, ISM1, ITGAM, JCHAIN, KCNA5, KCNAB3,
KCNK17, KCNS1, KIF9-AS1, KIR2DS2, KLHDC8A, KLHL10, KRT35, KRTAP9-9, LELP1, LILRA4, LINC00029, LINC00239, LINC00839, LINC00943, LINC00968, LINC01133, LINGO4, LMOD1, LOC100129434, LOC100129775, LOC100130078, LOC100130433, LOC100131232, LOC100131650, LOC100131662,
LOC100131938, LOC100132099, LOC100287704, LOC100288675, LOC100505474, LOC100506271, LOC100507131, LOC100507140, LOC100652770, LOC101926935, LOC101929172, LOC283701, LOC284933, LOC388572, LOC644135, LOC645427, LOC646241, LPAR1, MAB21L2, MAGEB10, MAGEC1, MARCHF10, MC5R, MEFV, MEOX1,
MIR31HG, MIR503HG, MMP26, MPP4, MSTN, MUC3A, MYC, NCR1, NCR2, NLRP14, NLRP2, NME8, NMRK2, NPAP1, NPPC, NPTX2, NR0B2, NXF2, NXF5, NYAP2, OPN1MW, OPRD1, OR10J1, OR1D5, OR1L3,
OR2A7, OR2B6, OR2W1, OR3A3, OR4C1P, OR52B2, OR7A17, OR8D2, OXER1, P2RX2, PACERR, PADI3, PANTR1, PANX3, PAX6, PBOV1, PCDHGC5, PCSK9, PDCD4-AS1, PDE5A, PLA2G4D, PLPP4, PNOC, POMK, POSTN,
POU4F2, POU5F1P4, POU5F2, PPP2R2B, PPY, PRB4, PROKR1, PROKR2, PROX2, PRSS36, PRSS42P, PSAPL1, PSG2, PSG7, PTH, RBM12B-AS1, REG3G, RFPL3, RNF122, RNF186, RPL3L, RUNX2, RYR3, S100B, SAG,
SCP2D1, SCP2D1-AS1, SEC31B, SEMA3G, SEMA6D, SEPTIN6, SGCA, SGK1, SH3RF2, SLAMF8, SLC10A1, SLC14A2, SLC16A4, SLC17A3, SLC17A6, SLC22A2, SLIT2-IT1, SMAD7, SNAI1, SPATA3, SPATA31E1, SPATA8, SPMIP8, SSPOP, SSTR2,
SSX5, STARD9, STON2, SULT1C4, SUN5, TAC4, TAF7L, TAL2, TAS2R9, TBC1D29P, TEX13A, TEX15, THRSP, TINAG, TIPARP, TLX3, TMEM74B, TNFRSF17, TPRX1, TRAT1, TREML3P, TRGV7, TRPC7, TSPAN2, UGT2B7,
UNC79, USH1C, VASN, VN1R4, VSIG4, VWA7, WDR11-DT, WDR93, WFDC9, WNT9B, XAGE2, XAGE3, XRCC6P5, ZBED2, ZDHHC19, ZFPM2, ZNF22-AS1, ZNF284, ZNF426, ZNF479, ZNF488, ZNF542P, ZNF676, ZNF750, ZNF90,
ZNRF4, ZSCAN12P1

Down-regulated or lower (248):
ACY3, ADGRE4P, ADH1C, ADRA1D, ANKUB1, APOD, ART1, ASIC3, ATP2A1, ATP4B, BMP8A, BTN1A1, C15orf32, CA7, CACNG2, CATSPERD, CBLN3, CCN2, CD200, CD207, CD5L, CDIP1, CDK14, CDK18, CEACAM21,
CHRNB3, CHRNB4, CHST1, CIDEB, CKMT2-AS1, CLCN4, CLDN2, CLEC4G, CMKLR2-AS, CNTF, CORO2B, CPNE9, CPO, CSN2, CUBN, CXCL17, CYP1B1-AS1, CYP2C18, CYTL1, DEFA5, DLGAP2, DOK5, ELANE, EPB41L3, F9,
FAM27E2, FAM74A1, FBLN7, FCHSD1, FCRLA, FLJ30679, FSCN3, GBA3, GDF3, GGNBP1, GHRLOS, GIMAP7, GJA9, GJB6, GLB1L2, GPR55, GPR61, GPR82, GPX5, GRIA4, GRIK5, HABP2, HAGLR, HS3ST3B1, HSD17B2,
HTR1B, HTR3E, IAPP, IL18RAP, IL36G, IMPG2, IQCF6, IRAG2, IZUMO2, KCNA10, KCNH4, KCNK16, KIR3DL1, KRT27, KRT5, KRT74, KRTAP15-1, KRTAP3-3, LEMD1, LEUTX, LGALS9, LHFPL3, LINC00269, LINC00442, LINC00518,
LINC00593, LINC00837, LINC00900, LINC01144, LINC01549, LINC01599, LINGO2, LOC100130700, LOC100130916, LOC100131756, LOC100288798, LOC100505570, LOC100506472, LOC100506725, LOC100996345, LOC101927592, LOC101928035, LOC101928327, LOC101929454, LOC101929550, LOC286191, LOC286382, LOC400707, LOC541473, LOC730961,
LRFN5, LRRC32, LRRTM1, LYPD2, LYPD5, MAGEA8, MFHAS1, MMD2, MMRN1, MOXD1, MRGPRX1, MRGPRX2, MS4A5, MSANTD2, MT1JP, MT1M, MUL1, MYO3A, NACAD, NDP, NEUROG3, NINJ2, NKX2-1, NLRC4, NLRP11,
NOTCH1, NR5A1, NRROS, NTM-AS1, OR10A4, OR10H3, OR11H12, OR1A2, OR1C1, OR2A14, OR4K1, OR4X2, OR51D1, OR6A2, OR7D4, OR8K3, P2RY10, P2RY12, P2RY4, PAK2, PAMR1, PCDHB1, PCDHB18P, PCDHGB1, PDE6C,
PDZD4, PGLYRP3, PHF12, PIK3AP1, PITX1-AS1, PIWIL2, PKD1L3, PLCXD2, POPDC3, PP12613, PPM1L, PPP1R1B, PRICKLE1, PRO2012, PTCH2, R3HDML, RAET1E, RASGRF2, REG3A, RPS4Y1, RTL3, RXFP4, SATB1, SEMA4A, SEMA5B,
SERPINB11, SF3B4, SH2D4B, SLC12A3, SLC22A13, SLC24A2, SLC26A3, SLC38A3, SLC44A5, SLC60A1, SLC66A1, SLC6A17, SLC6A7, SLC6A9, SMIM2, SPRR2G, SPRY1, SPZ1, STRA6, TAAR8, TACR1, TAS2R16, TAS2R4, TAS2R50, TAS2R60,
TBC1D4, TBL3, TBX21, TESPA1, TFAP2B, TIMP4, TM4SF19, TMEM71, TP53, TRIM5, TRPC2, TSGA10IP, TSSK1B, TTTY13, UBQLN4, UBXN7, UPP2, USP2, VN1R1, WT1-AS, ZBTB12, ZNF169, ZPR1P1

Study: GSE22012
